Organism: Homo sapiens
Source: Enrichr library HDSigDB Human 2021
Set type: gene signatures collected for Huntington's disease research
Resource: https://www.hdinhd.org/

Genes (48):
- PPP1R9A (protein phosphatase 1 regulatory subunit 9A)
- HIVEP2 (HIVEP zinc finger 2)
- BCOR (BCL6 corepressor)
- STRN (striatin)
- DISP1 (dispatched RND transporter family member 1)
- FOXO3 (forkhead box O3)
- PABPC3 (poly(A) binding protein cytoplasmic 3)
- GSE1 (Gse1 coiled-coil protein)
- ATG7 (autophagy related 7)
- VPS37C (VPS37C subunit of ESCRT-I)
- SEC24B (SEC24 homolog B, COPII component)
- UTY (ubiquitously transcribed tetratricopeptide repeat containing, Y-linked)
- CCND2 (cyclin D2)
- TMEM183BP (transmembrane protein 183B, pseudogene)
- MN1 (MN1 proto-oncogene, transcriptional regulator)
- PRR12 (proline rich 12)
- TNRC6C (trinucleotide repeat containing adaptor 6C)
- TRMT9B (tRNA methyltransferase 9B (putative))
- KDM6B (lysine demethylase 6B)
- SP1 (Sp1 transcription factor)
- USP2 (ubiquitin specific peptidase 2)
- SPTBN1 (spectrin beta, non-erythrocytic 1)
- TMEM183A (transmembrane protein 183A)
- LINGO3 (leucine rich repeat and Ig domain containing 3)
- SYNE1 (spectrin repeat containing nuclear envelope protein 1)
- DENND4C (DENN domain containing 4C)
- CDR1 (cerebellar degeneration related 1)
- PABPC1 (poly(A) binding protein cytoplasmic 1)
- CTDSPL (CTD small phosphatase like)
- NUP98 (nucleoporin 98 and 96 precursor)
- CDK19 (cyclin dependent kinase 19)
- KMT2C (lysine methyltransferase 2C)
- MAT2A (methionine adenosyltransferase 2A)
- DUSP18 (dual specificity phosphatase 18)
- SNRNP200 (small nuclear ribonucleoprotein U5 subunit 200)
- BAHCC1 (BAH domain and coiled-coil containing 1)
- PRPF8 (pre-mRNA processing factor 8)
- KDM6A (lysine demethylase 6A)
- TRIM37 (tripartite motif containing 37)
- EPC1 (enhancer of polycomb 1)
- PIAS1 (protein inhibitor of activated STAT 1)
- MEG8 (maternally expressed 8, small nucleolar RNA host gene)
- FYCO1 (FYVE and coiled-coil domain autophagy adaptor 1)
- EIF4G2 (eukaryotic translation initiation factor 4 gamma 2)
- DNMT3A (DNA methyltransferase 3 alpha)
- KALRN (kalirin RhoGEF kinase)
- ANKRD33B (ankyrin repeat domain 33B)
- UBR3 (ubiquitin protein ligase E3 component n-recognin 3)

Set: Genes Changed In Striatal Cholinergic Interneurons Of HdhQ50 Vs HdhQ20 PMID32681824
Study: PMID:32681824
